Organism: Homo sapiens
Source: Harmonizome dataset Tahoe Therapeutics Tahoe 100M Perturbation Atlas
Set type: drug perturbation
Association: gene-drug perturbation associations by differential expression of gene following drug perturbation
Measurement: gene expression by RNA-seq

Increased expression (100):
PLEC, KRT6A, FKBP5, ZMYND8, FTH1, AKAP13, MYOF, MACF1, CUL4B, ESYT2, INTS6, SRRM2, ABLIM3, TGM2, HMGA2, YAP1, LMO7, EPS8, P4HA1, APLP2, EFNB2, ABL2, SOD2, SERPINE2, VEGFA,
EFNA5, CEP250, NCOA3, MSN, HIVEP2, STC1, HLA-E, MYH9, SQSTM1, CTTN, SPINK5, HIPK3, HNRNPU, ETS2, PODXL, LRRFIP1, KRT14, MED13L, PCDH1, HSPA8, BNIP3L, MT1E, ITGA5, CSNK1A1, IGF2,
EHBP1L1, PITPNC1, TNS4, TPM3, ZKSCAN1, PDIA3, HIPK2, EFHD2, PTK2, MN1, TBC1D8, SULF2, MED15, UBC, SEPTIN9, CLMB, SET, NONO, TOP1, DOCK5, TMBIM1, ENO2, TINAGL1, GLUL, UBAP2L,
LCOR, BCAR1, KDM4C, NUMA1, FMNL2, EEF2, ITSN2, USP47, PPP1R15A, AGAP1, RPL3, SETD5, JPH2, PARP4, MAP1LC3B, CYB5R3, HM13, CFLAR, AHNAK2, SLCO4A1, NECTIN4, SCNN1A, ITGB8, PABPC1, UBR4

Decreased expression (100):
- MT2A (metallothionein 2A)
- IL1RAPL1 (interleukin 1 receptor accessory protein like 1)
- CD55 (CD55 molecule (Cromer blood group))
- TMSB10 (thymosin beta 10)
- TXNIP (thioredoxin interacting protein)
- GAPDH (glyceraldehyde-3-phosphate dehydrogenase)
- RPS21 (ribosomal protein S21)
- SULF1 (sulfatase 1)
- FLNB (filamin B)
- ADAMTS16 (ADAM metallopeptidase with thrombospondin type 1 motif 16)
- MT1X (metallothionein 1X)
- PHLDB2 (pleckstrin homology like domain family B member 2)
- ASPH (aspartate beta-hydroxylase)
- RPLP2 (ribosomal protein lateral stalk subunit P2)
- DDX60L (DExD/H-box 60 like)
- DPYD (dihydropyrimidine dehydrogenase)
- RPLP1 (ribosomal protein lateral stalk subunit P1)
- ANXA2 (annexin A2)
- ITGA2 (integrin subunit alpha 2)
- RPS19 (ribosomal protein S19)
- CD44 (CD44 molecule (IN blood group))
- ARHGAP29 (Rho GTPase activating protein 29)
- RPL12 (ribosomal protein L12)
- HSP90B1 (heat shock protein 90 beta family member 1)
- TMSB4X (thymosin beta 4 X-linked)
- NRG1 (neuregulin 1)
- HSPA5 (heat shock protein family A (Hsp70) member 5)
- HERC4 (HECT and RLD domain containing E3 ubiquitin protein ligase 4)
- NUCKS1 (nuclear casein kinase and cyclin dependent kinase substrate 1)
- HIVEP3 (HIVEP zinc finger 3)
- IFI16 (interferon gamma inducible protein 16)
- ERC2 (ELKS/RAB6-interacting/CAST family member 2)
- VCL (vinculin)
- PALLD (palladin, cytoskeletal associated protein)
- NAMPT (nicotinamide phosphoribosyltransferase)
- MAML2 (mastermind like transcriptional coactivator 2)
- KMT2E (lysine methyltransferase 2E (inactive))
- S100A10 (S100 calcium binding protein A10)
- SLC25A5 (solute carrier family 25 member 5)
- POTEF (POTE ankyrin domain family member F)
- RPL8 (ribosomal protein L8)
- S100A4 (S100 calcium binding protein A4)
- OSMR (oncostatin M receptor)
- RAP1B (RAP1B, member of RAS oncogene family)
- NT5C2 (5'-nucleotidase, cytosolic II)
- RPL11 (ribosomal protein L11)
- PLAT (plasminogen activator, tissue type)
- NAP1L1 (nucleosome assembly protein 1 like 1)
- PSD3 (pleckstrin and Sec7 domain containing 3)
- SLCO1B3 (solute carrier organic anion transporter family member 1B3)
- LMNA (lamin A/C)
- IFITM3 (interferon induced transmembrane protein 3)
- SH3BGRL3 (SH3 domain binding glutamate rich protein like 3)
- NEK7 (NIMA related kinase 7)
- ALDH3A1 (aldehyde dehydrogenase 3 family member A1)
- SLC38A2 (solute carrier family 38 member 2)
- RPS6 (ribosomal protein S6)
- RIN2 (Ras and Rab interactor 2)
- FOXP1 (forkhead box P1)
- FOXO1 (forkhead box O1)
- ARL6IP1 (ARL6 interacting reticulophagy regulator 1)
- SLC25A37 (solute carrier family 25 member 37)
- RPS24 (ribosomal protein S24)
- MARCKS (myristoylated alanine rich protein kinase C substrate)
- YBX3 (Y-box binding protein 3)
- ID1 (inhibitor of DNA binding 1)
- MYO10 (myosin X)
- DDAH1 (dimethylarginine dimethylaminohydrolase 1)
- PALM2AKAP2 (PALM2 and AKAP2 fusion)
- S100A6 (S100 calcium binding protein A6)
- RPL32 (ribosomal protein L32)
- EIF1 (eukaryotic translation initiation factor 1)
- NPM1 (nucleophosmin 1)
- CBFA2T2 (CBFA2/RUNX1 partner transcriptional co-repressor 2)
- LOC112694756 (uncharaterized LOC112694756)
- ANLN (anillin, actin binding protein)
- THBD (thrombomodulin)
- TM4SF1 (transmembrane 4 L six family member 1)
- RPS4X (ribosomal protein S4 X-linked)
- H1-0 (H1.0 linker histone)
- RPL35 (ribosomal protein L35)
- LMAN1 (lectin, mannose binding 1)
- CLINT1 (clathrin interactor 1)
- ITGA6 (integrin subunit alpha 6)
- COX4I1 (cytochrome c oxidase subunit 4I1)
- KIAA1217 (KIAA1217)
- ACTN4 (actinin alpha 4)
- KHDRBS1 (KH RNA binding domain containing, signal transduction associated 1)
- NRIP1 (nuclear receptor interacting protein 1)
- ENO1 (enolase 1)
- RPL5 (ribosomal protein L5)
- CNRIP1 (cannabinoid receptor interacting protein 1)
- DCBLD2 (discoidin, CUB and LCCL domain containing 2)
- S100A9 (S100 calcium binding protein A9)
- MECOM (MDS1 and EVI1 complex locus)
- PRSS23 (serine protease 23)
- GARS1 (glycyl-tRNA synthetase 1)
- GPRC5A (G protein-coupled receptor class C group 5 member A)
- CDK6 (cyclin dependent kinase 6)
- CDH11 (cadherin 11)

Set: Triamcinolone_Hs 766T
Triamcinolone perturbation in Hs 766T cell line (Tahoe Therapeutics)
